Organism: Homo sapiens
Source: Enrichr library LINCS L1000 Chem Pert
Set type: genes differentially expressed after treatment with a drug or compound
Resource: https://clue.io/

Up-regulated or higher (45):
- AAK1 (AP2 associated kinase 1)
- ABR (ABR activator of RhoGEF and GTPase)
- ACVR1B (activin A receptor type 1B)
- ADGRG1 (adhesion G protein-coupled receptor G1)
- ANGEL2 (angel homolog 2)
- ANGPT2 (angiopoietin 2)
- AP3S2 (adaptor related protein complex 3 subunit sigma 2)
- APLNR (apelin receptor)
- ASRGL1 (asparaginase and isoaspartyl peptidase 1)
- BRD3OS (BRD3 opposite strand)
- C6orf62 (chromosome 6 open reading frame 62)
- CDH3 (cadherin 3)
- CEP164 (centrosomal protein 164)
- CRY2 (cryptochrome circadian regulator 2)
- CXCR4 (C-X-C motif chemokine receptor 4)
- DNTTIP2 (deoxynucleotidyltransferase terminal interacting protein 2)
- DTNA (dystrobrevin alpha)
- EXOSC4 (exosome component 4)
- FKBP14 (FKBP prolyl isomerase 14)
- FUBP1 (far upstream element binding protein 1)
- FZR1 (fizzy and cell division cycle 20 related 1)
- GABPB1 (GA binding protein transcription factor subunit beta 1)
- HAVCR1 (hepatitis A virus cellular receptor 1)
- HK1 (hexokinase 1)
- HMBS (hydroxymethylbilane synthase)
- IFT122 (intraflagellar transport 122)
- IL16 (interleukin 16)
- IPO9 (importin 9)
- JAG2 (jagged canonical Notch ligand 2)
- KCNMA1 (potassium calcium-activated channel subfamily M alpha 1)
- LAMA3 (laminin subunit alpha 3)
- NOS3 (nitric oxide synthase 3)
- PGAM1 (phosphoglycerate mutase 1)
- PLPBP (pyridoxal phosphate binding protein)
- PRDX3 (peroxiredoxin 3)
- RAD50 (RAD50 double strand break repair protein)
- RELB (RELB proto-oncogene, NF-kB subunit)
- TANC2 (tetratricopeptide repeat, ankyrin repeat and coiled-coil containing 2)
- TAX1BP1 (Tax1 binding protein 1)
- TM4SF1 (transmembrane 4 L six family member 1)
- XK (X-linked Kx blood group antigen, Kell and VPS13A binding protein)
- ZKSCAN4 (zinc finger with KRAB and SCAN domains 4)
- ZNF329 (zinc finger protein 329)
- ZNF33B (zinc finger protein 33B)
- ZXDB (zinc finger X-linked duplicated B)

Down-regulated or lower (34):
- ABCF3 (ATP binding cassette subfamily F member 3)
- ACTR5 (actin related protein 5)
- AGL (amylo-alpha-1,6-glucosidase and 4-alpha-glucanotransferase)
- AHSA1 (activator of HSP90 ATPase activity 1)
- AKR1C1 (aldo-keto reductase family 1 member C1)
- ANKRD12 (ankyrin repeat domain 12)
- AP1M2 (adaptor related protein complex 1 subunit mu 2)
- APEH (acylaminoacyl-peptide hydrolase)
- APOC4 (apolipoprotein C4)
- ASB1 (ankyrin repeat and SOCS box containing 1)
- ASMT (acetylserotonin O-methyltransferase)
- ATG12 (autophagy related 12)
- ATXN3 (ataxin 3)
- BNC2 (basonuclin zinc finger protein 2)
- CALHM2 (calcium homeostasis modulator family member 2)
- CASP10 (caspase 10)
- CELF2 (CUGBP Elav-like family member 2)
- CHRNA3 (cholinergic receptor nicotinic alpha 3 subunit)
- CIB2 (calcium and integrin binding family member 2)
- CLDN7 (claudin 7)
- COCH (cochlin)
- DAXX (death domain associated protein)
- DDX23 (DEAD-box helicase 23)
- EPHA3 (EPH receptor A3)
- EPHB2 (EPH receptor B2)
- FN1 (fibronectin 1)
- FXYD6 (FXYD domain containing ion transport regulator 6)
- GINS1 (GINS complex subunit 1)
- H3C11 (H3 clustered histone 11)
- NOP14-AS1 (NOP14 antisense RNA 1)
- NUP93 (nucleoporin 93)
- PPID (peptidylprolyl isomerase D)
- RPN1 (ribophorin I)
- STAT5B (signal transducer and activator of transcription 5B)

Gene set: CPD001 PC3 24H-etoposide-10.0
